Set: Atizoram
Species: Homo sapiens
Database: Enrichr library LINCS L1000 Chem Pert Consensus Sigs
Set type: genes differentially expressed after treatment with a drug or compound
Resource: https://maayanlab.cloud/sigcom-lincs/#/Download

Up-regulated or higher (246):
AACS, ABCA1, ABCG1, ABHD6, ACLY, ACTA1, ADAMTS1, ADAT1, ADM, AHCY, AHSA1, ALDOA, AMPD3, APOC1, APOL1, ARFIP2, ARL4D, ASCL1, ATP2A3, ATP5IF1, AURKB, BEX3, CALR, CBR1, CCNA2,
CCT6A, CD46, CDC25B, CDCP1, CDKN2A, CEMIP, CEP57, CFB, CHAC1, CHI3L1, CLCA2, CLEC2B, CLTB, COBLL1, COL1A2, CPE, CPM, CRELD2, CTSL, CTTN, CXCL1, CXCL2, CXCL9, CYB5B, DCLK1,
DCT, DEFB1, DLK1, DNM1L, DSG2, EFNB2, EHF, EIF2AK3, ELL2, EML1, EPAS1, EPB41L4B, ESRP1, ETS2, EXOSC4, EXT1, F2RL1, FABP5, FABP7, FADD, FAR2, FGA, FGB, FGG, FJX1,
FOXO1, FST, FURIN, FXYD3, FZD6, GABARAPL1, GALC, GALNT2, GASK1B, GBP2, GLDC, GNAI1, GNAS, GNG11, GPI, GPNMB, GPR37, GRAMD4, GRB7, GSTZ1, GULP1, HEY1, HOXA5, HPSE, HSD17B12,
HSPA6, HSPH1, IDE, IDH2, IDO1, IGF1R, IGFBP3, IGHMBP2, IL13RA2, INHBB, IPO13, KCNJ2, KCNS3, KLHL21, KLHL9, KLK5, KMO, KRT5, KRT6A, KRT6B, KYNU, LAMB1, LAPTM4B, LCN2, LITAF,
LPAR2, LRIG1, LRPAP1, MALT1, MAP2K1, MBOAT7, MBP, MCTP1, MEST, METRN, MMP1, MMP12, MMP2, MMP3, MRE11, MTIF2, MXRA5, MYO1E, NDUFV1, NID2, NMT1, NMU, NPTX1, NR3C1, NRN1,
NTS, NUSAP1, P2RX5, P4HTM, PAK1, PALMD, PCSK1, PCSK6, PDHA1, PDIA3, PDIA4, PDZK1IP1, PERP, PHF20, PI3, PKP1, PLAGL1, PLCXD1, PMEL, PNOC, POLR2L, POU2AF1, PPFIA1, PPOX, PRDX2,
PRKCH, PRUNE2, PTP4A1, QPCT, RAB21, RANGAP1, RASGRP1, REEP5, RFC5, RNF167, RRM1, S100A7, S100A8, S100A9, S100P, SCARB1, SCGB2A1, SCGB2A2, SCYL3, SERPINB2, SERPINB3, SERPINB5, SERPINI1, SHB, SIK1,
SIRPA, SLC25A6, SLC27A3, SLC6A14, SLC7A5, SLN, SNCA, SPINT2, SPRR1B, SPTSSA, SRD5A1, SSBP2, STC1, STEAP1, STEAP4, STK39, TBC1D4, TCTA, TENT4A, TENT5A, TESC, TFAP2C, TFPI2, TM4SF1, TMED3,
TMEM134, TMEM158, TMEM176A, TMEM45A, TMEM70, TPD52L1, TPM4, TUBA4A, UBE2C, UBE2S, VAV3, VDAC3, VEGFC, VSNL1, WASHC5, YAP1, ZC3H12A, ZNF146, ZNF395, ZWILCH, ZWINT

Down-regulated or lower (247):
DTX4, PNMA1, DOCK10, ISCU, EYA2, JMJD1C, TDRD7, MAFB, LIPT1, EMP3, PLCB1, COLEC12, SPTAN1, ZNF185, NFKBIE, DNAJC15, ADIRF, FN1, RXYLT1, PLAT, ATF3, TMEM100, RPS4Y1, CAPN2, ALDOB,
TMEM14A, IFI6, PDGFC, DYRK3, COG7, SEPHS1, NLGN4X, SLC26A2, TOR1A, LGALS4, FCER1A, ITGB4, ITM2C, MELK, ADAM22, ACAA2, CCDC92, PXMP2, SDC4, RADX, HSD11B1, DCK, SPRED2, SLC1A1, MEX3C,
ABCG2, DCUN1D4, CNPY3, CRYBG1, KLF6, CRIP1, RGS2, DMTF1, SLC15A2, HERPUD1, MTMR11, DHRS7, CD52, APOBEC3B, YPEL5, DST, SPON1, FBLN1, FGF1, NRIP3, PALLD, CCN1, ANXA6, AOX1, UGDH,
IL27RA, RGS10, ERLIN1, CD58, LGALS3BP, TMEM38B, HOXC10, SLC1A3, NR2F2, RGCC, DES, LGALS1, LYST, KCNJ15, TRPV2, ARMCX1, TENM3, ZNF318, COL16A1, MMP9, TAGLN, HBB, TRPC1, KDM5D, NEFH,
BDH2, FOSB, TNS3, ZNF586, WDR7, MTTP, AKR1C1, S100A10, C2CD2, FSD1, VCAM1, FXYD6, ZFP36L1, GMFB, KLF11, ESR1, SPRY2, LIMA1, PLS1, SMTN, NCK1, G3BP1, ATP1A2, MVP, LTBP4,
AKR7A3, CHD9, DDAH2, MAOA, BTG3, E2F2, STK10, BCL2A1, PAPSS2, CLU, TP53BP2, CCDC88A, ATP11B, GATM, BEX1, BAMBI, ADD3, CHRDL1, PMP2, TAPBP, TMSB15A, NCAM1, HIPK1, PTGDS, UGT2B28,
TIMP3, S100A6, YTHDF1, GPR183, TNC, NRIP1, MYBL1, AHR, LPP, STUB1, MEP1A, ARHGEF10, FHL1, TRIM13, HSPB8, PRKCA, PTGER4, KIF20A, DUSP5, SPARC, ACSL5, EIF1AY, IGFBP2, EFHD1, AHNAK,
KLF4, TIMM17B, SORBS1, FABP4, TBC1D1, TCEAL2, EAF2, MME, ADCY9, TBL1X, MMP19, SLC14A1, INHBA, PLAC8, FERMT2, OPTN, HMG20B, CAPG, PSMD10, FHOD1, EXTL2, SLIT2, CHN2, MAGED2, MSLN,
NDN, MYL9, ZMAT3, NTRK2, SESN1, HSD17B11, SIGLEC15, RPP38, NAP1L3, CCN2, SPINK2, HOPX, AGTR1, SERTAD2, OPN3, DNAJB9, HPGD, JUND, ECM2, ATOX1, G0S2, RUFY3, BAALC, ARHGEF2, APOD,
UGT2B15, PCOLCE2, ID3, LYRM1, JADE3, EMP1, HNRNPL, AKR1C2, RNF38, SERPINA1, MICALL1, PLEKHA5, MEIS1, SLC4A4, FCHSD2, PAGE4, MREG, DNAJC6, ADRB2, FLNA, PCK1, ALDH5A1
